BRD-K22832646_-666_HA1E_6.0_h_10.0_um
Homo sapiens, Harmonizome dataset LINCS L1000 CMAP Signatures of Differentially Expressed Genes for Small Molecules

Set type: small molecule perturbation
Association: gene-small molecule associations by differential expression of gene following small molecule perturbation
Measurement: gene expression by L1000 assay

Increased expression (71):
1060P11.3, ALB, ANKRD11, AOX1, AP3D1, APBB2, ASCL1, BAG5, BCL6, CCL8, CD59, CEACAM1, CLTC, COPS7A, CRIP1, CRIP2, CXCL10, ESR1, FOXJ3, GANAB, GATA3, GREM1, GSTM3, H2BC5, HECA,
IDO1, IKZF1, KLF13, KNG1, MARCKS, MFAP5, MICB, MTA1, MXRA5, MYBL1, NHERF1, PAICS, PCK1, PDGFC, PDZD2, PLSCR3, PNMA8A, PODXL, PPIG, PRKX, PTCH1, RASGRP1, RFX5, RIOK3, RRP8,
RSL1D1, SCGB1D2, SCGB2A1, SCGB2A2, SCNN1A, SEC14L1, SERPINA5, SLC1A1, SLC30A1, SLC38A2, SORL1, SPON1, TGFBR3, THY1, TICAM1, TNS3, TOP1, TOX, TPD52, TPP1, TSPAN13

Decreased expression (54):
ALDH1A3, ALOX5, APOD, ASXL2, AUTS2, CBR3, CD1C, CDS1, CEP68, CHN2, COLEC12, CTSC, CXCL8, CYP1B1, EFEMP1, EGFR, FABP5, GATAD1, GEM, GPNMB, GTPBP8, H4C3, IER3, IGLJ3, IGLV2-23,
IKBKE, INTS3, JCHAIN, JUN, LGALS2, LMO3, MEIS2, MX1, NDN, OAS1, POLE2, PRUNE2, PTGDS, RANBP1, RASA1, RGS1, RPL38, RTN1, S100A9, SERPINB3, SMCO4, SOAT1, TCF4, TFPI2, TMEM97,
TNFAIP8, UGCG, WSB1, ZBTB20
